# BE-37-ZF44_10uM

Organism: Homo sapiens
Source: Harmonizome dataset NIBR DRUG-seq U2OS MoA Box Gene Expression Profiles
Set type: drug perturbation
Association: gene-drug perturbation associations by differential expression of gene following drug perturbation
Measurement: gene expression by RNA-seq

Dose=10uM, (1S,2S)-2-({5-[(5-Chloro-2,4-difluorophenyl)(2-fluoro-2-methylpropyl)amino]-3-methoxypyrazin-2-yl}carbonyl)cyclopropanecarboxylic acid targeting LTC4S (Novartis, 122670110)

Increased expression (39):
TIMM8B, NME1-NME2, MYL6, EIF3H, FBXW5, RPLP2, RPL18A, FAU, RRP9, C19orf33, UPP1, UBC, M6PR, BOLA2B, PSMB3, TNNT1, RPS15, NAA10, RPL37A, RPL30, S100A2, UBE2C, MYL2, RPS16, KRT18,
RPS11, COX7C, PSMB6, UQCR10, BAG6, MYL12B, GNAS, LGALS1, UBA52, COX8A, TAGLN, SSR4, TAF7L, C12orf57

Decreased expression (5):
GMEB2, DNAJB11, ERH, PKM, TWF1

Link: https://pubchem.ncbi.nlm.nih.gov/compound/122670110
